# Pimitespib_SW 1088

Organism: Homo sapiens
Source: Harmonizome dataset Tahoe Therapeutics Tahoe 100M Perturbation Atlas
Set type: drug perturbation
Association: gene-drug perturbation associations by differential expression of gene following drug perturbation
Measurement: gene expression by RNA-seq

Pimitespib perturbation in SW 1088 cell line (Tahoe Therapeutics)

Increased expression (100):
- GAPDH (glyceraldehyde-3-phosphate dehydrogenase)
- KYNU (kynureninase)
- HSP90AA1 (heat shock protein 90 alpha family class A member 1)
- TGFBI (transforming growth factor beta induced)
- CD44 (CD44 molecule (IN blood group))
- ZSWIM6 (zinc finger SWIM-type containing 6)
- SOD2 (superoxide dismutase 2)
- GBE1 (1,4-alpha-glucan branching enzyme 1)
- MAP4K4 (mitogen-activated protein kinase kinase kinase kinase 4)
- NRXN3 (neurexin 3)
- IMMP2L (inner mitochondrial membrane peptidase subunit 2)
- FBXL7 (F-box and leucine rich repeat protein 7)
- MYH9 (myosin heavy chain 9)
- PLOD2 (procollagen-lysine,2-oxoglutarate 5-dioxygenase 2)
- MACF1 (microtubule actin crosslinking factor 1)
- HNRNPA2B1 (heterogeneous nuclear ribonucleoprotein A2/B1)
- KCNMA1 (potassium calcium-activated channel subfamily M alpha 1)
- FTH1 (ferritin heavy chain 1)
- IGFBP3 (insulin like growth factor binding protein 3)
- PHLDA1 (pleckstrin homology like domain family A member 1)
- FNDC3B (fibronectin type III domain containing 3B)
- PRELID2 (PRELI domain containing 2)
- AUTS2 (activator of transcription and developmental regulator AUTS2)
- INTS6 (integrator complex subunit 6)
- IGFBP7 (insulin like growth factor binding protein 7)
- PTPN14 (protein tyrosine phosphatase non-receptor type 14)
- MBD5 (methyl-CpG binding domain protein 5)
- RBFOX2 (RNA binding fox-1 homolog 2)
- ASPH (aspartate beta-hydroxylase)
- CDK6 (cyclin dependent kinase 6)
- HSP90AB1 (heat shock protein 90 alpha family class B member 1)
- PTK2 (protein tyrosine kinase 2)
- PDLIM5 (PDZ and LIM domain 5)
- GOLGB1 (golgin B1)
- ZBTB20 (zinc finger and BTB domain containing 20)
- SLC2A1 (solute carrier family 2 member 1)
- LGALS1 (galectin 1)
- VEGFC (vascular endothelial growth factor C)
- AKT3 (AKT serine/threonine kinase 3)
- ZC3HAV1 (zinc finger CCCH-type containing, antiviral 1)
- LDHA (lactate dehydrogenase A)
- TTC3 (tetratricopeptide repeat domain 3)
- BBS9 (Bardet-Biedl syndrome 9)
- CLIP2 (CAP-Gly domain containing linker protein 2)
- VCL (vinculin)
- CLIC4 (CLIC family member 4)
- EXOC6B (exocyst complex component 6B)
- NCAPG2 (non-SMC condensin II complex subunit G2)
- SEMA5A (semaphorin 5A)
- METTL15 (methyltransferase 15, mitochondrial 12S rRNA N4-cytidine)
- CRIM1 (cysteine rich transmembrane BMP regulator 1)
- LHFPL2 (LHFPL tetraspan subfamily member 2)
- SEPTIN7 (septin 7)
- RAD51B (RAD51 paralog B)
- BNIP3L (BCL2 interacting protein 3 like)
- BPNT2 (3'(2'), 5'-bisphosphate nucleotidase 2)
- QTMAN (queuosine-tRNA mannosyltransferase)
- ABL1 (ABL proto-oncogene 1, non-receptor tyrosine kinase)
- WDPCP (WD repeat containing planar cell polarity effector)
- HIVEP2 (HIVEP zinc finger 2)
- ITGB3BP (integrin subunit beta 3 binding protein)
- MATR3 (matrin 3)
- GSE1 (Gse1 coiled-coil protein)
- TLN1 (talin 1)
- SCFD1 (sec1 family domain containing 1)
- PALLD (palladin, cytoskeletal associated protein)
- PTPRM (protein tyrosine phosphatase receptor type M)
- NEDD4L (NEDD4 like E3 ubiquitin protein ligase)
- GPATCH2L (G-patch domain containing 2 like)
- RBMS3 (RNA binding motif single stranded interacting protein 3)
- UTY (ubiquitously transcribed tetratricopeptide repeat containing, Y-linked)
- ARHGAP24 (Rho GTPase activating protein 24)
- ZMIZ1 (zinc finger MIZ-type containing 1)
- SLC7A11 (solute carrier family 7 member 11)
- VCAM1 (vascular cell adhesion molecule 1)
- ATXN1 (ataxin 1)
- SHISA5 (shisa family member 5)
- UBA6 (ubiquitin like modifier activating enzyme 6)
- LRRFIP1 (LRR binding FLII interacting protein 1)
- SON (SON DNA and RNA binding protein)
- DNAJB1 (DnaJ heat shock protein family (Hsp40) member B1)
- DST (dystonin)
- JPH2 (junctophilin 2)
- PTGS2 (prostaglandin-endoperoxide synthase 2)
- CDK14 (cyclin dependent kinase 14)
- UBC (ubiquitin C)
- PTPRK (protein tyrosine phosphatase receptor type K)
- TAOK1 (TAO kinase 1)
- PCDH7 (protocadherin 7)
- FERMT2 (FERM domain containing kindlin 2)
- ITGB1 (integrin subunit beta 1)
- MAP3K20 (mitogen-activated protein kinase kinase kinase 20)
- HSPA8 (heat shock protein family A (Hsp70) member 8)
- HMGA2 (high mobility group AT-hook 2)
- HSPA13 (heat shock protein family A (Hsp70) member 13)
- AEBP2 (AE binding protein 2)
- HUWE1 (HECT, UBA and WWE domain containing E3 ubiquitin protein ligase 1)
- ATRX (ATRX chromatin remodeler)
- ANKRD11 (ankyrin repeat domain 11)
- ZNF407 (zinc finger protein 407)

Decreased expression (100):
HSPA5 HSP90B1 NAMPT MT2A TMSB10 CXCL8 MT1X AKAP12 ERO1A PTPN12 CDH13 F3 CAVIN1 HLA-B TMEM158 LAMB3 ABCA1 WSB1 ZMYND8 RRBP1 VIM EGFR RPL34 INHBA MAP1B
GNAS RLF RTN4 COL5A1 P4HA2 RBM39 GOLGA4 FTL PTPRF SETD5 LOXL2 CALM2 HNRNPK PLAUR SPARC DLG1 MINDY2 NOP58 ARF4 EIF1 CYP1B1 RPL4 KDM3A SLC25A37 ACTG1
SLC38A1 HLA-C S100A6 PRSS23 ZBTB38 HM13 RAI14 IARS1 RPS19 COPB1 S100A9 PNISR TPM4 COL6A3 HYCC1 JAZF1 RPS6 ANKHD1 HIPK2 PDIA3 PITPNC1 GCC2 IFI6 SERF2 RINT1
HIVEP3 RPL27A USP34 ATP13A3 TM4SF1 CALU KCTD9 PDE4D DYNC1LI2 TRPM7 FNBP4 TNS3 HIF1A DNAAF9 TMEM41B DNAJC2 YIPF5 STK17A MXI1 TRIO TIMP3 ELF2 KDM5B TPT1 RBPJ
